# SHMT2

Organism: Homo sapiens
Source: CM4AI KOLF21J CRISPRi Gene Perturbation Atlas, Harmonizome

Up-regulated genes (258):
ZAP70, NCKAP1L, CASP5, GLP1R, EPB42, FOLR2, PENK, IFT74, FBXO39, CSAG3, INKA1, PRM1, CEP76, TLCD3A, IL5RA, MYH7B, AQP7, LSM5, TMPRSS4, GNAT3, TMEM221, IL7, ALPK3, CLEC14A, ROPN1,
FRA10AC1, SMCP, KCNK3, ANKRD13A, CPLX4, DCT, SLC25A41, ZDHHC14, GJC2, SPATS1, TMEM191B, TBX21, SAT1, IL22RA1, CHRNA10, EPHB1, TTC36, ESF1, MPIG6B, CISH, RHCE, TAS2R5, TMPRSS6, SLAMF6, ARGFX,
FAM107A, ELAVL4, HBB, SIGLEC7, MGAM, MAG, NOS1, GABRR2, FATE1, CDKN2B, ARHGAP36, CCL25, NT5C1A, SMPDL3B, SLC30A9, CFAP74, FAM222A, PMFBP1, CALHM4, CHRNA1, RSPH4A, C2orf78, ACTL7A, HSCB, MAB21L1,
ZNF275, SPINK13, FAM76A, NAPSA, A3GALT2, KIF27, IZUMO4, CPB1, CALHM1, FMR1NB, FOXD1, SPDYC, CAGE1, C3orf22, KRTAP5-2, OR4E2, MBOAT1, ST3GAL5, GPAT3, AHSG, SPDYE6, PAX6, P2RX2, ACSM4, ST6GALNAC1,
NXPE1, CEP162, OAZ2, RTN4RL1, TNFSF8, UBA7, PCID2, OTOG, WEE2, PLA2G12B, NT5C1B, OR14A2, UTS2R, IARS2, KANK2, GPR37L1, MARCHF2, CYP2E1, SLX1B, RAB36, TERB1, PTGFRN, GALP, RASL10A, FNDC9,
KCNE4, DNASE2B, ZER1, CTRC, KLK15, ACOD1, ZNF804A, HAUS6, HEATR9, CLEC6A, MEIS1, CD70, PRDM7, OR2A25, TGM6, BRDT, IRF8, DLL4, LRRC25, SPRYD3, PGPEP1L, ASGR2, HIGD2B, CXCL2, MNS1,
OPRL1, OR52H1, SLC6A2, H2BC5, CNTFR, NT5DC4, HP, NPIPA6, ARMCX1, DMRT3, NKPD1, PVRIG, PNKP, MROH5, OTOS, MS4A4A, ARL5C, CWH43, NR4A3, RAD52, LAMP5, TGM3, ANKRD34A, ZNF503, EMSY,
MRC1, CDHR5, TUBA3D, IRX5, ITM2A, NOTCH4, PROKR1, DHRS11, PTP4A1, DNAAF6, ADRB1, GTF2H2, CKAP2, GPR12, SEL1L2, POTEF, OIT3, TPCN2, NUP214, VIT, PPP1R18, LY6K, SPMAP1, TEX36, MSC,
ST8SIA3, TSPAN32, PAGE4, F2RL1, PCDHB1, PGAM2, CPA2, TTLL5, LRRIQ4, PROK1, CTXN2, ACKR1, CFC1, RALGDS, CD274, FBXO25, MLLT6, HELT, TSEN54, PCDHGA4, DAPP1, RLBP1, CLYBL, CHRND, CFAP61,
LORICRIN, IL10RB, HSF4, DUSP16, IL10RA, KCNV1, UST, POU4F1, RNF222, HBP1, PRR35, TRIM37, PTGER3, S100G, C9orf57, OR10A2, S100P, MYEOV, OR52P1, EMCN, ZPLD1, FIGLA, KCNJ9, CDC26, TBX20,
GPR151, TMPRSS7, PCDHB10, LRRC24, FADS6, GSDMD, ITGB1BP1, MAPK8IP2
